Gene list: TTK knockdown 96h PC3
Species: Homo sapiens
Database: Enrichr library L1000 Kinase and GPCR Perturbations
Set type: genes differentially expressed after knockdown, knockout, mutation or overexpression of the named gene
Resource: https://clue.io/

Up-regulated or higher (300):
ABCC10, ABCC2, ABCC9, ADAMTS6, AFF1, AFF3, AJAP1, AKIRIN2-AS1, ANKRD53, ANKS1B, AP4E1, AP5Z1, APOBEC2, AQP6, ASB1, ASCL2, ASIC3, ASIP, ATP6V1C1, ATP6V1D, B3GALT1, BAIAP2L2, BBS9, BEST1, BMP2K,
CABP1, CABP2, CACNA1S, CADPS, CATR1, CAV3, CCDC144A, CCDC57, CCIN, CCNK, CCR10, CCT8L2, CDADC1, CDC16, CDH9, CDK11A, CDK13, CDKN2A-AS1, CDX4, CELF3, CHRNB3, CHRNE, CLCN7, CNKSR2, CNTN5,
COX5B, CPEB1, CPLX2, CPNE6, CRYBA1, CTAGE11P, CYP2A7P1, CYP2U1, CYSLTR1, DCAF4, DCAF6, DIAPH2-AS1, DICER1, DKFZP434C153, DLGAP5, DNM2, DYRK1A, EFCC1, EIF2S2, EIF4A2, ENOX2, ENTPD4, EPHA5, ERC2, EXOSC1,
EXTL1, EZH1, FAM117A, FAM13C, FBXO4, FBXW10B, FCGR1A, FER1L4, FN3K, FOXA2, FOXB1, FOXC2, FRMPD4, FSCN2, FTL, GABRQ, GBX1, GCDH, GCKR, GDF11, GLRA1, GLRA3, GNAT1, GOLGA8G, GPR173,
GPR25, GPR85, GRID2, GRIK4, GRIP1, GRN, GYPE, H1-5, H2AC16, H2AC18, H2AC4, H2BC11, H2BC3, H3C11, H3C7, H4C5, HCN4, HCRTR1, HDLBP, HGC6.3, HIF1AN, HIF3A, HLA-DRB4, HMHB1, HNF1A,
HNMT, HOXA2, HPCAL4, HS3ST3B1, HUNK, IFT20, IGF2R, IGH, IKZF4, IL23A, ING4, INPP4A, INTS6, IQSEC2, IRF4, IRGC, KCNJ4, KCNJ9, KIAA0319, KLF17P1, KLHL20, KRT19P2, L3MBTL1, LAMA1, LATS1,
LFNG, LINC01565, LINC02249, LLPH, LMTK1, LOC100093698, LOC100505960, LOC100507164, LOC100507284, LOC644450, LRRC36, LRTM1, MACO1, MAP1A, MAP3K9, MC3R, MCF2, MCF2L2, MIP, MOS, MPHOSPH10, MPIG6B, MROH9, MSC, MSTN,
MTRF1, MYEF2, MYOG, N4BP2L1, NEU2, NGLY1, NIN, NOX3, NPBWR2, NYX, OMP, OR10H2, OR2J2, OR7A10, OR7A17, OR7E19P, OR7E87P, OTOF, PCDHGA11, PDE6C, PDX1, PFKFB2, PINK1, PIWIL1, PKD2L2,
PLEKHG3, PNMA3, POFUT2, POLR2A, PPIA, PPP4R2, PRDM16, PRO2964, PTCD3, PURG, RAB9BP1, RABGAP1L, RAD21L1, RAI1, RAP2A, RASGRF1, RBMXL2, RFPL1, RHCE, RHD, RNF121, RNF5, RPA4, RPL12, RPL13A,
RPL17, RPL29, RPL31, RPL7, RPS28, RUBCN, RUNX1, S1PR2, SAA3P, SAFB, SCN11A, SEC14L3, SEC14L4, SERF2, SERINC3, SGCD, SLC1A7, SLC25A30, SLC25A6, SLC4A10, SLC4A1AP, SLC4A5, SLCO5A1, SLIT3, SMIM7,
SMPDL3B, SNPH, SPATA31F2P, SQSTM1, STX7, TACR1, TAS2R14, TAS2R3, TBCC, TBCE, TBL1Y, TBX4, TCP10L3, TEC, TIGD6, TNK1, TNXB, TPP1, TPT1, TRIM10, TRIM3, TRPC5, TRPV5, UBA52, UBR2,
UBXN1, UCN, UQCRB, URB1, USP2, USP22, VENTXP1, VPS11, VPS13D, VPS53, YJU2B, YPEL5, ZBTB40, ZNF154, ZNF225, ZNF234, ZNF335, ZNF440, ZNF471, ZNF518A, ZNF692, ZNF749, ZNF770, ZNF780B, ZSWIM8

Down-regulated or lower (300):
A4GNT, ABCC8, ACD, ACRV1, ADAM5, ADCK2, AFF2, AGK, AGO1, ALK, AP4S1, ARHGAP10, ARHGEF26, ARHGEF4, AURKC, AZGP1P1, BCKDK, BCL7C, BCORL1, BMP15, BRCA1, BTBD18, BTC, C3orf36, CA5A,
CACNG5, CBL, CBX5, CCDC30, CCHCR1, CD40LG, CDC25C, CEP41, CHAF1B, CHRNA5, CLEC4M, CNGB3, COMMD4, COPS6, COX8A, CST8, CYLC1, DAB1, DCC, DCLK2, DDR1-DT, DDX28, DDX54, DHODH, DIAPH3,
DLD, DLGAP1, DMC1, DOLPP1, DSTYK, E2F1, EEF2KMT, EFCAB11, EFCAB6, EFR3B, ELAC1, ELP6, EPCIP, EPM2A, ERCC4, ESPL1, EXOSC2, FAAP24, FAM135A, FAM76A, FAM86C1P, FANCC, FANCG, FBXO22, FGF6,
FLRT1, FN3KRP, FOXD2, FOXE3, FRMD4B, FRMD8, GABRA3, GALR1, GDNF, GEMIN2, GFM1, GJA9, GLE1, GLI2, GNL3LP1, GNRHR, GP5, GP6, GPATCH4, GPR135, GPR15, GRIK1, H4C6, HAT1, HAUS5,
HDAC3, HIPK3, HOXD13, HPS6, HRH4, HTATSF1, IFNA1, IFNA10, IFNA2, IFNA21, IFNA5, IFNA6, IFNA8, IFT22, IFT38, IPO4, IRS4, ISG20L2, ITGB3, ITPK1, KCNAB3, KCNK13, KIAA0509, KIF24, KIF25-AS1,
KIR2DS1, KIR2DS3, KIR3DL1, KIR3DL3, KIR3DS1, KLHL4, L2HGDH, LAMB4, LINC00574, LINC00652, LOC51145, LOC729799, LY6G6E, MASP1, MBOAT7, MBTPS2, MCM7, MED25, MELK, METTL16, MFAP3, MKS1, MMP16, MOSPD3, MPL,
MTF1, MTFR1, MTNAP1, MTNR1A, MTOR, MXD3, MYO7B, NAG18, NCBP1, NCR1, NFATC3, NHERF4, NMT2, NOS1, NPHP1, NPY2R, NR6A1, NRDE2, NRF1, NSUN7, NUP188, NUSAP1, OCLM, OGG1, ONECUT1,
OPRM1, OR12D3, OR1A2, OR52A1, OR5I1, PABPC1, PAF1, PARP2, PCDHA2, PCDHB1, PCDHB12, PCDHB17P, PCDHGB5, PCDHGC3, PCLAF, PCNX2, PCYT1B, PDCL, PDE12, PDLIM7, PDPR, PFN1, PLA2G2E, PLA2G3, PLA2G5,
PLA2R1, PMCHL1, POLDIP2, POLDIP3, POLR1D, POLR1G, POLR2I, POLR3F, POMGNT1, POU2F3, PPEF1, PPP2R2B, PRAMEF10, PREX2, PRKAA2, PRKG2, PRPF31, PRPF4, PTMA, PURA, QSER1, QTMAN, RAD51D, RAD54L, RAF1,
RBFA, RBMY2FP, RECQL4, RGS12, RPL3, RPN1, RPS6KA6, RRM2, S100G, SARS2, SCIN, SERPINB13, SETD3, SIRT3, SLC22A14, SLC8A1, SMAD4, SMARCD1, SMG6, SNTB2, SOCS6, SOX18, SP4, STRN, SURF2,
SYCP1, TAAR5, TACR3, TAF6L, TAS2R16, TAS2R7, TCP10L, TDRD1, TDRKH, TEX13B, THAP11, THPO, TIMELESS, TLR8, TMC7, TMCO1, TMF1, TNFSF12, TOMM40, TOP3A, TP53AIP1, TPI1, TRPC7, TRPM6, TSBP1,
TSPY1, TYMS, UBE2D4, ULK2, UMPS, UNC13A, UNC45A, USP53, WDR4, WNT2B, YY2, ZBTB39, ZC3H7B, ZIC4, ZNF174, ZNF197, ZNF250, ZNF3, ZNF324B, ZNF343, ZNF362, ZNF44, ZNF507, ZNF614, ZZEF1
